Organism: Homo sapiens
Source: Enrichr library LINCS L1000 Chem Pert
Set type: genes differentially expressed after treatment with a drug or compound
Resource: https://clue.io/

Up-regulated or higher (73):
AASS, ABCA1, ABCA6, ABCF2, ACTG1, ADRA2A, ALDH3A1, ALG12, ANKRD12, ANXA2P2, APBA1, APBB2, ASAP2, ATP6V0A2, BCR, BIRC3, BNC2, CALY, CAPRIN1, CARD10, CCKAR, CD81, CEP68, CHN2, CLN3,
CLOCK, CLU, CMAHP, CPD, CRBN, CREB1, CROCCP3, CRYGB, DTNA, DYRK2, EDA, ENSA, ENTPD4, EP300, EPS8L2, ERGIC3, ESR1, FBXO24, HNRNPA3, IGF1R, INPP5B, ITFG2, ITGB5, KANSL1L, KATNA1,
KLK10, LOXL1, LYRM1, MEF2C, MIA2, NPHP4, NPR2, OGFOD1, PKLR, PKP3, PLCE1, PROS1, PTK2B, RAB11B, RAE1, RFX1, RGS10, SMC1A, SYNGR3, USP14, VIPAS39, XK, ZNF440

Down-regulated or lower (31):
FLNA, ASGR2, CASP10, DDR2, GPD2, HRH3, DRG1, DRAP1, PSMB10, DHRS12, PRB1, WIPF2, ANAPC5, GAR1, NUP93, FZD7, TCERG1, CAPN9, ASH1L, DBP, CAPRIN1, PLPP1, ATP2C1, DDX19A, FLT1,
FEZ2, ELK1, CCL18, ALG8, NET1, CDK16

Gene set: CPC012 MCF7 24H-BRD-K10554164-10.0
